Gene list: Atf4 P62 Represses Tumorigenesis GSE94367 1
Species: Homo sapiens
Database: Enrichr library RNAseq Automatic GEO Signatures Human
Study: GSE94367
Set type: genes differentially expressed between conditions of a GEO RNA-seq study

Up-regulated or higher (250):
PEX6, PCSK9, ZNF726, RPS6KA2, FUT1, PNMA8A, RASL10B, LRRK2, CRPPA, CLU, PRKY, RBPMS2, CAMK1, PDZD2, GPAT2, MCAM, CFAP70, SQSTM1, SERAC1, PCBD1, SLC16A9, NECTIN4, TMEM170B, GPRASP3, QNG1,
PPM1E, HTR7P1, SPA17, WWOX, GLS2, UTY, WASHC2C, OR1F2P, PLBD1, CSTB, RIMS3, CRY1, TKT, CXADR, RASEF, BCAN, USP54, ARFGEF3, EPS8L2, RAB3IP, AIFM2, KDM5D, CRIP2, BEND7, INPP5D,
ZNF506, CLIC6, SYT14, ANKRD1, ABCA3, CCDC85A, FRMD3, BHMT2, DDX3Y, TNFRSF9, ZNF826P, SMKR1, CTDSP2, SLC27A2, LRRIQ1, PODN, ERBB3, ADAM33, CMTM4, C5AR1, PHC1, AKNA, ALKAL2, MAGI1, C1orf115,
GPNMB, FES, STXBP6, DNAAF4, CRYZL1, TSPYL3, CD9, CTNNA3, SEMA3F, TLCD2, DNAJA4, RASIP1, EIF1AY, HTR1D, GRIP1, TRNP1, CELSR2, MAN2A2, KLHDC7B, TXLNGY, ITGA7, ZNF682, SLC30A3, PPP1R26, GYG2,
SCN9A, ICA1L, PLCH1, PCDHGB4, LRRC34, MROH6, LAMP3, PYGL, MAP1B, C2CD2, PAWR, FAM169A, FGD1, ACAP2, PHF7, SLC43A2, SPX, BST1, TSPYL4, GKAP1, ASAP3, LRRC37A16P, PLSCR4, SLC44A2, SLITRK5,
COL9A2, RRAGD, FUT9, GIPC2, PLAAT3, MXRA5, CPEB3, FAM171A1, MDK, ZNF90, RNF217, AR, ACADL, EEF1A2, MATN2, DENND2A, GPR85, GDF15, PGM5P2, TTC39B, ZDHHC21, CGNL1, TRIM8, SFMBT2, RAI2,
ZNF704, ACTA2, HEBP2, MACROH2A2, RP11-255H23.2, ERICH2, SRSF12, BOK, USP9Y, MDM2, TP53, YBEY, ZFHX3, SLAIN1, PRICKLE1, HOXA3, GUCY1A2, PROSER2, NLGN1, CFAP251, VAT1, TBX2, ZFY, PROS1, ABI3BP,
ZNF853, GPRASP1, C1RL, EGR1, LCA5L, PNMA2, KATNAL2, HINT3, OCLN, CFAP69, KIF5C, ZNF844, STAT2, ZNF185, IDH1, SORT1, CAVIN2, NBR2, EFNA1, STAB1, ADGRG6, ZNF496, AMH, GNG4, BMP4,
SULF2, NUTM2D, KCND1, LRATD2, PRKX, AK9, PKP2, SLC6A8, CYFIP2, DSC3, FAABTP, ANXA3, ZNF736, MEST, SLC16A14, ITSN1, CLCN4, DOP1B, SCARB1, PPP1R9A, DGKA, RASSF3, ASS1, SPPL3, RP11-705C15.2,
RNF130, NRCAM, NSUN7, MYEF2, RARRES2, FOXC1, FZD5, NXPE3, RPS6KA6, RPS4Y1, GLT8D2, CLDN1, SLC18B1, CFB, GFRA1, FAXDC2, TPD52, SAA1, C2, PATJ, MAPK13, MAP3K9, ACSS3, DMGDH, RXRA

Down-regulated or lower (249):
FMN1, CD82, IGFBP7, EMP2, COL4A6, PTGS2, AK5, NR1D1, PMP22, COX7C, SOX4, PRRX1, STC2, HMCN1, IVNS1ABP, ICAM5, IL7R, INHBA, CXCL6, ABCC9, ANGPTL4, ENPP2, DDX59, G0S2, TENM4,
CHST10, CASP3, TWIST2, DUXAP9, GPR39, TGFA, MKX, HTRA1, RASA3, PER3, NCAM1, PPP4R4, BHLHE40, CPOX, COL15A1, KCNG1, HBEGF, TRBC2, SLC6A17, RNASEL, SERPINE1, SRPX, TRPA1, LAMA4, ADM,
APCDD1L, CD83, MAGEH1, PTP4A3, HNRNPDL, DKK1, NR4A3, MMP2, SORCS2, EGFR, CTHRC1, FSCN1, RP11-496I2.5, NID2, TOX2, ARHGAP24, CCNE1, RRM2, LOX, ARHGAP20, CSGALNACT1, HLA-DPA1, FST, TULP3, MPP4,
SCG5, PDE1C, HAS2, CADPS2, EXT1, CCDC149, SGK1, TMEM158, GRK3, TEF, CD68, PRUNE2, LY6E, SYT7, FOXF1, ADTRP, SPECC1, LPXN, NCAM2, CDH13, SCFD2, PDGFRA, PARM1, PMEPA1, NPL,
MALL, SERPINB2, IFI44, TFPI2, TMSB15A, TMEM132D, NEO1, ACTG1, LDHAP4, ILDR2, RABL6, HPCAL1, PTK2B, SERPINE2, ITGA11, CALR, GEM, SRD5A3, CLEC11A, FBLN2, ANPEP, PTGER3, EXO1, TSPAN18, MBNL3,
NFATC2, GABRA2, ACSL1, F2RL1, TAGLN2, CMPK2, PAPPA2, PLPPR2, RHBDL3, XYLT1, IL6, TLR3, MCC, RORA, PLA2G4A, SLC22A15, NR2F1, PTN, SNAI2, NEURL1B, TMOD1, SEMA5A, SLC22A4, IL33, IL1A,
LMCD1, FAT1, C14orf132, KCNN3, GALNT12, SLC20A1, ANTXR2, HLA-DPB1, FAP, SEMA3C, CDCP1, VEGFC, HSD11B1, CNTNAP3B, CD44, DUXAP8, SPOCK1, ADAMTS6, ANXA10, ENPP4, THBS2, DPP4, HERPUD1, KDM3A, MGLL,
HERC5, TP53I11, RASGRF2, ITGBL1, SFRP1, NBEAP3, SDC4, KDELR3, DPT, TNC, PRSS12, BHLHE41, BMPER, DGAT2, ADGRL4, CACNA1C, NALF1, STC1, ANKRD10, PID1, NREP, FNIP2, CEMIP, DERL3, LDHA,
LAMB3, NFASC, GALNT18, BIRC3, ZRSR2P1, MEF2C, BMERB1, PTGFRN, SYNPO, MSX2, ADAMTS16, RP11-400G3.5, RAP1GAP2, LAMB1, LTBP3, VEGFA, IL1R1, F3, NMNAT2, ESM1, LTBP1, IGFN1, APLN, ZNF560, HLA-F,
TSPAN5, PLAT, LAMA1, CA12, GREM1, PRIMPOL, IL18R1, ZMAT4, LAMC2, NDRG1, SERPINB7, HK2, ADCY10P1, RYR2, HOXB7, GALNT10, COL5A3, BDKRB2, RHOB, ELMOD1, IL1B, CDK20, CCND1, IL11
